Organism: Homo sapiens
Source: Harmonizome dataset LINCS L1000 CMAP Signatures of Differentially Expressed Genes for Small Molecules
Set type: small molecule perturbation
Association: gene-small molecule associations by differential expression of gene following small molecule perturbation
Measurement: gene expression by L1000 assay

Increased expression (35):
- ABCC3 (ATP binding cassette subfamily C member 3)
- ANXA4 (annexin A4)
- AREG (amphiregulin)
- BAX (BCL2 associated X, apoptosis regulator)
- BTG2 (BTG anti-proliferation factor 2)
- CCND2 (cyclin D2)
- CDKN1A (cyclin dependent kinase inhibitor 1A)
- CLCA2 (chloride channel accessory 2)
- COL4A5 (collagen type IV alpha 5 chain)
- CREG1 (cellular repressor of E1A stimulated genes 1)
- CX3CR1 (C-X3-C motif chemokine receptor 1)
- CYFIP2 (cytoplasmic FMR1 interacting protein 2)
- DDB2 (damage specific DNA binding protein 2)
- FAS (Fas cell surface death receptor)
- FDXR (ferredoxin reductase)
- GADD45A (growth arrest and DNA damage inducible alpha)
- GSDME (gasdermin E)
- LDOC1 (LDOC1 regulator of NFKB signaling)
- NEBL (nebulette)
- NEU1 (neuraminidase 1)
- ORAI3 (ORAI calcium release-activated calcium modulator 3)
- PSMB8 (proteasome 20S subunit beta 8)
- RFX5 (regulatory factor X5)
- RPS6KA1 (ribosomal protein S6 kinase A1)
- SCPEP1 (serine carboxypeptidase 1)
- SLC1A1 (solute carrier family 1 member 1)
- SMAD3 (SMAD family member 3)
- SPATA20 (spermatogenesis associated 20)
- TFF1 (trefoil factor 1)
- TNFRSF10B (TNF receptor superfamily member 10b)
- TP53I3 (tumor protein p53 inducible protein 3)
- TRIM22 (tripartite motif containing 22)
- TSPAN4 (tetraspanin 4)
- ZMAT3 (zinc finger matrin-type 3)
- ZNF91 (zinc finger protein 91)

Decreased expression (23):
1060P11.3, AEBP1, AKAP12, BRCA1, CDC25A, CDC6, CDCA4, CHEK1, COL1A2, COL3A1, COL5A2, COL6A2, CXCL14, DSCC1, GATM, KIF18B, MT1M, PCSK1, PLTP, RBP1, UNG, USP1, VTCN1

Set: BRD-K36740062_GSK-1070916_A549_24_h_3.33_um
